Gene set: PIGV
Species: Homo sapiens
Database: Harmonizome dataset LINCS L1000 CMAP CRISPR Knockout Consensus Signatures
Description: phosphatidylinositol glycan anchor biosynthesis, class V. This gene encodes a mannosyltransferase enzyme involved in the biosynthesis of glycosylphosphatidylinositol (GPI). GPI is a complex glycolipid that functions as a membrane anchor for many proteins and plays a role in multiple cellular processes including protein sorting and signal transduction. The encoded protein is localized to the endoplasmic reticulum and transfers the second mannose to the GPI backbone. Mutations in this gene are associated with hyperphosphatasia mental retardation syndrome. Alternatively spliced transcript variants have been observed for this gene. [provided by RefSeq, Feb 2011] (NCBI Entrez Gene Database, 55650)
Link: https://ncbi.nlm.nih.gov/gene/55650
Set type: gene perturbation
Association: gene-gene associations by differential expression of gene A following perturbation of gene B
Measurement: gene expression by L1000 assay

Increased expression (250):
PCNA, VCAM1, COMP, TYMS, NUSAP1, COL11A1, WT1, PRKACB, SCG5, NAT1, FUT8, GNG11, PLAAT3, CRIP1, ALCAM, DIPK1A, GALNT1, PCLAF, MMD, KLK5, ABCC4, CASP10, DNAJA3, CGRRF1, SUPV3L1,
TSPYL5, IL15, KLF2, NLRP2, TNFAIP8, SRC, NIBAN1, ZSCAN18, CA2, RPS27L, MFAP5, PDGFC, LTBP2, LY96, NDN, NSL1, CKS2, TCEAL9, GAS1, RAB32, HTRA1, PRG2, IFI6, NID2, MYRF,
HERC5, CITED2, PDP1, NEDD4, MXRA7, CHP1, PLAAT4, CRIP2, CLC, GBE1, SAMSN1, ICAM2, S100A12, SFRP4, COX7A1, JAM3, RHOBTB1, CILP, BCL2A1, ZNF329, TARP, SAR1B, CENPU, MMP9, SULF1,
CLEC11A, AK4, CST7, TIMM8B, COL6A2, UQCRQ, TPM2, WASHC3, HSPA2, RHOB, COX7B, C21orf91, C1S, DUSP5, KLK6, PDGFRL, ASPN, BIN1, EFNB2, FSTL1, UCHL1, C1R, GATA6, CAVIN1, ACSM3,
SPARC, KCNE4, PRKAR2B, METRN, BEX4, AMIGO2, ADIRF, MAGEH1, NKX3-1, SMURF2, MTUS1, SEC24A, TXNDC9, CPB1, QKI, NMU, MARCKSL1, IL13RA2, TRIM16, KLF9, EPYC, MS4A3, AKAP12, LDAF1, RGS1,
TEX30, TMEM47, BCHE, ARHGAP29, KRAS, BANF1, ABHD4, ZNF410, PPP1R13B, ATF3, CXCL11, H1-2, SMAD6, NT5E, PRKD1, RXYLT1, DEFA4, SNAPC1, DAPK1, ABHD6, UXT, PCTP, PLOD2, IL7R, GCH1,
LBH, LPAR1, VNN1, CDKN3, SLC24A3, CSF2RB, TENT5C, PMP22, ORC5, SNRPG, ATP5MJ, STEAP1, CDR2L, C1QB, OLFML2B, CTSK, PHACTR2, HNRNPL, CXCL10, CD69, BBX, DIXDC1, GALNT7, THBS2, BEX3,
XPNPEP1, PIK3R1, TLE4, NNMT, TSPAN15, IFIT5, SLC39A14, TNFAIP6, PELI2, SIVA1, BIK, RPA3, BIRC3, UFSP2, DCN, IFI35, RECK, CCL5, BNC2, RBM7, STX8, CD9, HSPG2, EHD2, FTH1,
TXNL1, STAT4, PPP1R3C, LYPLA1, S100P, SLC31A2, TPSAB1, GSTO1, MRPL58, PDLIM5, CRYAB, SNRPB2, EPHX1, CNN3, TM4SF4, PXDC1, GSPT2, H2AC8, PBLD, LAPTM4B, SELENOW, EVI2A, NMT2, CAMLG, SCRG1,
LACTB2, PSMB9, CDCA4, LOXL2, HERC6, TLR3, PCCB, P4HA1, PRKCI, GMPR, MGAM, CDC37L1, CRBN, RPL26L1, ATG101, CPA3, COL10A1, RANBP1, COXFA4, REXO2, BAD, PFKFB3, HAVCR1, SEC61G, SNAI2

Decreased expression (249):
ZNF589, OXA1L, GPC3, GNAS, SERPINA1, TUBB2B, NFATC3, CDH1, PTPRN2, MAP2K6, EDNRB, VSNL1, TACSTD2, TFF3, WNK1, CXCL14, KRT17, CRABP1, OLFM1, SCGB1A1, SELENOP, SERPINA3, PODXL, TFF1, PBX3,
EDN3, XPO7, DSP, APLP2, SLC6A14, SEC14L1, PTN, PEG10, RPS4Y1, BCL11A, C4BPA, ALB, ASS1, BLTP2, LAMB3, RAB25, KRT14, SFTPC, HEY1, POSTN, IKBKE, LPCAT1, ANOS1, ITPR1, EMP2,
NEFM, LRRN3, ACTG2, AHNAK, SNAP25, IL17RB, PNN, PCMTD2, LCP1, SPINK5, FMO2, PERP, PAK1, SFTPD, EPCAM, SELENBP1, PCBP1, MAGEA1, ST6GALNAC2, STMN2, KRT1, SPRR1B, SERPINB4, KRT6B, PRDX2,
KRT6A, ZIC1, CALCA, CPE, KRT5, DDX21, UBE2E3, SGCG, ARHGAP44, S100A2, KCNAB2, IL27RA, SEPTIN9, UCP2, WIF1, CES1, A2M, TXNIP, NAV2, SERPINB5, BMP7, ZMYND8, CTSC, TUBB3, RNASET2,
GPM6B, TMBIM6, MAP1B, NEBL, SCGB2A2, TOMM20, TNC, SLC35G2, TMT1A, SYBU, TRIM29, SLC17A9, SIRT3, PTDSS1, SV2B, SATB2, RET, LMO3, PCSK1, SCD5, NOLC1, ELOVL2, CNPY3, OPN3, TICAM1,
S100A14, APOD, EMP1, RTN4, TGM2, KIF1A, SLC39A6, STC1, SCGB1D2, CD55, STAT6, CEACAM7, ITGB7, ALDH5A1, AQP3, NCOR2, MET, SERPINF1, ECPAS, ATP1A2, SLC15A2, NPTX2, FCER2, SFTPA2, CKAP4,
COQ8A, KDM5D, CXCR4, LYPD3, TMEM176B, SLC25A6, FGR, TCTN2, FBP1, CELF1, RBM26, DHDDS, PPL, AHCYL2, SERTAD2, RB1, INA, NES, MEF2C, FAM120A, MKNK2, SERPINB3, C3, ARG2, DCLK1,
MXI1, DDR2, SERPINB1, SMARCC2, ENOPH1, SPATS2L, MPZL2, CLASRP, OPHN1, ZNF185, SLC17A6, LEF1, TFRC, TPBG, CSNK2B, GPRC5A, TRPS1, TTC39A, CNTN1, MGLL, LRRFIP1, SYT17, IGF2BP3, PRPF6, COBL,
E2F2, DNMT3B, PLXNA1, IMPDH1, ATP2A2, HLA-DQA1, ADIPOR2, SERPINA5, CD59, TENT5A, CD93, PCOLCE, TAOK3, S100A7, TUBB2A, PRPF8, KIF2C, CS, CEACAM6, ARID1A, FUS, CLCA4, MAGEA12, MLEC, MYH11,
HEY2, BPHL, SDC1, ZFP36L2, RBPJ, SHANK2, NEFH, KRT16, FLOT2, STEAP3, FXYD3, TENT4A, OBSL1, CHGB, SHC1, IRF6, SWAP70, SDC2, TRIP13, RUNX1T1, KCTD12, PKP1, PELI1, EIF3F
